Set: Genes Up-Regulated In Nicotinamide Treated STHdhQ111 Vs Control GSE129143
Species: Homo sapiens
Database: Enrichr library HDSigDB Human 2021
Study: GSE129143
Set type: gene signatures collected for Huntington's disease research
Resource: https://www.hdinhd.org/

Genes (184):
EOLA2, STAMBPL1, MRPL27, SDF2L1, PRRG2, GAR1, ELOB, MRPL53, NSUN5P2, ERGIC3, ENO3, DAP, TMEM158, SRSF4, UBA52, TMBIM4, B2M, GPX1, CAVIN3, ITM2B, NDUFA1, ZC3H11A, HNRNPA1, RUSC1, EEF1AKMT4,
EOLA1, NSUN5, MRPL38, EMP3, PDGFA, CST3, KCTD5, DRG2, GTF3A, AKR1B10, DCPS, POLR2D, VIM, TSFM, EIF3J, ERMARD, CTDNEP1, SLC25A28, RPL37, KRTCAP2, CDK4, MRPL24, REXO2, RCN3, ZFPL1,
NACA, NFU1, EFEMP2, SRA1, MALAT1, GEM, IL1RN, KAT8, MACROH2A2, NSRP1, CDPF1, FKBP11, APOD, PAK1IP1, HSD17B10, SELENOW, SELENOM, SNX15, BRIX1, GSDME, PSMC3IP, TPTEP2-CSNK1E, NPDC1, DPM2, PLAAT3,
HM13, MRPL54, SGF29, PRR13, TNFRSF11A, ZC3H11B, LMO4, NENF, RAB24, ARL3, PRMT1, BANF1, TPM1, ECI1, RPL10A, NOL12, ENKD1, CTU2, LSM7, TWIST1, RAMP3, HIGD2A, NUDT8, DYNLRB1, TIMMDC1,
MED10, OVCA2, RSPH3, UTP23, AHSA2P, MRPS6, SBDS, IGFBP7, DTD2, TMED1, CNPY4, EMG1, INO80B, MPHOSPH8, EIF3G, PCOLCE, HOXB8, HMGN3, CMC1, TAGLN2, CENPT, IFT22, HNRNPA3, POLR2F, ZFYVE19,
MFAP5, FOSL1, SIVA1, RPL36, DPM1, SPINT2, PFDN2, IFNAR2, HNRNPA1L3, ZCCHC10, LDHB, PDLIM7, MRPS15, SVBP, RPS28, CDC26, ST3GAL6, CUTC, UBL5, VAMP5, RSL24D1, PCDHGC4, OSR1, PDRG1, FXYD5,
CSNK1E, CRIP2, RILPL1, DNAJC7, COMMD6, PLSCR3, CBR1, NAT9, SLC50A1, ANAPC13, TAP1, RPS13, PTP4A3, HNRNPA1L2, AKR1B15, CD80, JOSD2, MTERF4, BTG1, NRADDP, VKORC1, NUDT9, BNIP1, NTHL1, DNAJC17,
ATP6V1F, MMP19, PHPT1, MRPL36, HMGA1, SLC33A2, HIGD2B, LUC7L3, RPS19BP1
